# EOMES OE HUMAN GSE43805 CREEDSID GENE 92 UP

Organism: Homo sapiens
Source: ChEA3 benchmark signatures
Content: genes that go up after a single transcription factor is knocked out, knocked down or overexpressed (GEO study)

Genes (306):
SERPINE2, TM4SF18, OTX2, ZIC3, TMED4, IER5, BAIAP2L1, ASMTL, LOX, DPM3, HLA-B, TMEM42, SNORA12, EPCAM, RAB25, VPS37D, PPP1R35, CRACR2B, SMIM24, ATP1A2, FKBP1B, RPUSD3, HAND1, PRIM2, HLA-H,
TNNI3, SLC46A3, CLYBL, SNAI2, PCDHB5, MOBP, CSPG4, ETV5, FGF8, RNA18S5, RXRA, ZIC2, PGF, EFEMP1, OTX1, NCCRP1, FZD7, CLDN11, DCLK1, SLIT2, SOX10, TCF7L1, PDIA5, MFAP4, LEFTY2,
MESP1, IL6, CIART, CXXC4, ZNF616, RPRM, LINGO2, LGI2, LINGO1, DDIT4, KBTBD11, SAT1, COL4A1, SOX2, CEBPB, KIF1A, COQ8A, PREX1, TMEM125, CXCR4, ENO2, DEFA6, EFNB1, SMCO4, CCM2L,
BCAR3, EFHD1, PRODH, RAB3IL1, COL13A1, LARP7, NOTCH1, ITLN2, TNIP1, SNORD3A, SIX4, CNTNAP2, FOXA3, MTA3, CYP26A1, ZNF395, RIPOR2, CKB, SPARC, EXTL3, CRABP1, KCNMB4, TNMD, PPP2R5A, PMEL,
CMTM8, TNNT1, CHST9, MGMT, CBLC, ECHDC3, SPOCK2, HHEX, TYRO3, RAB17, CNTNAP1, PTPMT1, GJA1, MFHAS1, WNT3A, SNORD3D, PINLYP, SYNDIG1, BNIP3, UQCC2, RPL13A, KIAA1958, MOXD1, ASGR1, PRICKLE2,
PPP1R14A, ALPL, TMEM54, ST6GALNAC6, FOXC1, SOX17, HAUS4, COL26A1, RCN3, CRIP1, SEMA3F, RIPPLY1, CAMKV, NFKBIA, RPL39L, EBF2, SIAH2, SHISA5, GSTO2, NKX2-2, CA11, BST2, SP5, ADM, SAMD11,
PRSS8, MIB2, GARIN5A, HRC, ITGA5, FERMT2, IFITM1, LRIG3, ARHGEF2, FZD2, COCH, EDNRB, TMEM134, OCEL1, SIX1, UCA1, ZBTB42, CHST3, SMAGP, ACTN3, MACROD1, PTGR1, OLFML3, SEL1L3, TRAP1,
BIN1, MYOZ3, CBLN1, DLK1, CORO2A, SLC25A6, OVOL2, PIM1, ANPEP, SLC18B1, PACSIN3, CYP1B1, KCNK12, DLL1, CCND1, VWA5A, GPC4, SLC29A1, ZNF615, SLC27A3, CHP2, BLACAT1, RARRES2, CST1, NOA1,
FOXI2, GPSM2, TWIST1, IGSF21, CLDN7, EVA1B, SOX18, TRAPPC6A, TTYH1, CLDND2, PHF20, RIPPLY3, ZFP36L2, APOE, HAS2-AS1, FBXW4, BMP2, SOX15, RASL11B, SHISA3, CHST7, NUDT3, SCGB1A1, CAMK2N1, SYT11,
EBF3, BGN, MN1, DMBX1, KIT, NMRK2, WFDC2, FAM184A, IRX2, DYRK2, SEMA5B, EOMES, LGALS1, ASS1, TENT5B, PKDCC, TMEM101, ANKRD1, CTDSPL, FGD5, LRATD2, ID3, SLC20A1, HIBADH, EGR1,
MT1X, SOWAHC, STARD10, STMN2, SHB, NUDT14, EEF1A2, CLDN3, COL23A1, FOLR1, PCGF2, RGMA, PAPPA, PCDH10, SCARNA13, CXXC5, WLS, ENC1, IGFBP2, LHX1, CDH1, EML2, ZNF581, SHISA2, SFRP2,
NRTN, CCN1, DLL3, OLFML2A, AIP, FOXC2, VHRT, COL4A2, LAMC3, PERP, ZCCHC3, LGALS3BP, ROR2, VWF, SNORD3C, YBX2, CKLF, N4BP2L1, TESC, TUBB2A, SAMD3, NEFL, GNAI2, KDR, DEFB1,
RRAS, TFPI, SALL4, STOM, IRS2, RTN4R
